# CLK1 knockdown 96h HCC515

Organism: Homo sapiens
Source: Enrichr library L1000 Kinase and GPCR Perturbations
Set type: genes differentially expressed after knockdown, knockout, mutation or overexpression of the named gene
Resource: https://clue.io/

Up-regulated or higher (300):
LECT2, CRYBG2, PPP1R26, RNF32, ADAM18, ADARB2, RPS6KA6, PPY2P, RPL26, VPS4B, ITGAL, BLZF1, SOHLH2, AMPD3, L3MBTL1, GPX5, KLHL9, TUBB3, FAM204A, NDUFS6, SLC4A4, XPO7, BAIAP3, ZKSCAN8, PACRG,
XPO4, TLE6, SEC23B, B3GALT1, APOBEC2, NPHP1, E2F1, SCN3B, FASLG, KDM5A, PRSS23, MRPL2, ARNT, SLC44A1, KRT37, GLRX2, LYN, CRY2, RLBP1, PSG11, NAB1, ZNF391, OPRM1, ACSBG2, FLJ11292,
SMC5, ICE2, SPA17, TLE1, ASIC1, ANAPC10, MYH7B, ZFP64, IL1RAPL2, ACSM1, S1PR1, ZFP2, LTF, SCFD1, CCDC144A, CLEC7A, CPN2, SIAH1, RPL23A, SYCE1L, TUB, PSG1, APTX, DNAH2, ADGRB3,
SCN11A, GCN1, CSN1S1, DHRS7, MINDY3, STXBP1, FHIT, RBM26, NOP53, ARHGEF12, ATP6AP2, SSX7, LOC100506162, COQ3, USP4, ZNF695, CBX8, SLCO1A2, MTREX, PCDHB3, PVT1, DOK3, AP5S1, TAS2R7, LANCL2,
EFCAB11, PDIA5, ZNF287, PGAM1, MCF2L-AS1, SYNCRIP, MACROH2A1, DKK4, C22orf46P, GLOD4, COL4A4, CYP3A43, ARFGAP1, CCNP, PER3, LOC100130331, FAR2, NPRL3, KRTAP4-7, MYLK3, IER5, DMXL2, FZD3, DAZAP1, CASQ2,
ZC3H7B, CYP2C9, NMD3, ADGRG3, AMOT, TXLNG, ERMP1, ZNF484, G6PC2, UQCRC2, TM9SF2, GRM7, TRIL, TBX2, MRPL44, OR2B2, ATF7, FAM86C1P, NMB, PTPRB, KAT7, NPR3, ANK1, DRICH1, RBMS2,
CDADC1, RPGR, SYNGR3, RPS24, DYRK1A, PRKAA2, AMELY, RXRG, TMEM140, CLK2, EIF4ENIF1, KCNV2, TTC12, COPS4, SMC3, COL4A3, GMEB2, SAFB, SLC7A6, KIAA1654, FAM182B, ZNF480, YAF2, LPA, MTA1,
ATP2A3, NME5, OR2S2, TTLL5, KRT32, SMAD2, NEURL1, ERCC2, ARHGEF15, VAV3, IFNA21, DHX35, NRXN1, THOC1, GOLGA2P5, UQCRFS1, HDAC11, SKAP1, LRRC1, OR12D2, DPY19L2P2, SLC39A9, GAGE1, TRMT9B, DIAPH3,
MYH15, DZANK1, TRPC3, ATXN3, LINC02249, SIRT1, TPTE, SPATA2, SRSF6, SHOX2, MED27, MLLT10, DYNC1I1, NUP37, GLP2R, PHF20, PDE4D, HINFP, MYCBP, CUTA, TSFM, SPTLC3, PRAMEF11, TBC1D30, RPS13,
TUBB4B, METTL5, IFT81, BAG5, DIO2, GYS2, MSH4, OGA, HECTD4, ZNF460, RPL30, CALM2, ZIC4, MAPKAPK5, SLC39A14, F5, GOLGA6A, PAK2, NAALAD2, FOXN3-AS2, RASAL2, CYP4F3, ANKRD34C, TAS2R8, MAP3K6,
MCCC1, BMP1, ORC3, RAB5A, RCL1, FBP2, ZNF536, DOCK9, OR5I1, SLC4A1AP, MRPL58, RPL28, MNS1, MARCHF7, PITPNA, MRPS14, CNN2, RHEB, PUS1, KATNA1, RAD51B, ARB2A, ABCA5, NRG1, HYDIN,
MKRN3, CCDC7, OPA1, AAR2, RORC, CACNA2D1, BRINP2, SIK3, DCLK1, LCMT2, NGDN, GTPBP10, WDR5B, MED31, DNMT3L, CTNNAL1, AKIRIN2-AS1, TEKT2, MYO7B, THBS4, SERPINB5, EWSR1, LARP4B, SPATA31F2P, ADGRE3

Down-regulated or lower (300):
CHRNE, FABP2, HPSE, CCDC82, RAD17, SYDE1, SHC1, PCDHB1, ECE1, OCA2, FASTK, F7, MICAL3, WHR1, LOC100131510, CLDN11, SCAND1, CCL11, MAL, PSG2, CCDC88C, GRIA4, TRIB3, OVOL1, GNRH2,
SAP130, PCDHGA9, KAT6A, TREX1, TLL2, KYAT1, FAM168B, DAP, OSBP2, CIAO1, IL25, SENP3, ZER1, FBXO24, ABI2, LPCAT3, NFATC1, SOX5, H2BC3, GSN-AS1, LLPH, CMA1, CDC37L1, NKX6-1, SAMD14,
PLAUR, TNPO2, PDX1, TTC38, POLG, GPR25, SOCS3, RAI1, SREK1, APOBEC3C, CAPN9, FKBP15, CXCR1, TMEM63A, MCFD2, KIF1C, TCP11L1, CDKL5, PRAMEF12, LILRA5, FNDC3A, ZNF250, ADTRP, CAMSAP2, ZNF79,
FKBP4, DENND1B, ARMC7, NABP2, HUNK, PDLIM7, GDF15, ATXN7L1, SPTLC1, TNFRSF12A, OVGP1, TBKBP1, ARHGAP1, SMIM2, GRIN2B, OR1A1, NPTXR, RXRB, SEMA5A, CDKL1, FAM20B, EVX1, KLHL22, MORC3, TSPY1,
SLC25A30, PTPRJ, UBE2C, MCTP2, CPAP, TECPR2, CNGA3, GYPE, LLGL1, FOXN1, ABCB8, MPL, RAB40C, EFNB1, OR10H1, IBA57, CCDC9, TAT, KLF15, PF4V1, TMOD1, LRRC3, MYL3, DBT, PTCRA,
YIPF5, TTLL3, RNLS, ZNF574, RHO, NR6A1, GRB10, PSME2, TCP1, CRYM, COPS7A, IGLV6-57, UBXN7, CYP20A1, LINC00652, FZD7, MGAT3, CD63, GPR50, PLEKHB2, PTH1R, INO80B, PIGQ, NACC2, ATP6V0A2,
IKZF4, MPHOSPH10, R3HDM4, ZNF280B, KIF5A, PCDH1, SPAG7, SV2B, PCDHA2, SLC8A1, NIN, WASHC4, TRH, KRT13, PHF24, KIR2DL1, RNF19A, C3, GNB1L, IGHG1, CHRM4, ZNF550, HGSNAT, NPRL2, DDX47,
PRKCD, MAST1, NTN3, SAMD4B, POU6F1, TFDP2, CDC42EP4, VPS26C, CIITA, C5orf15, SDHAF3, CHRNG, KCNA10, GAPDH, ASIC4, ROM1, ISOC2, GPSM2, PRRC2C, ADCY9, SLC25A42, CEP135, C13ORF41, SVIL, MAST2,
RND3, CENPB, KSR1, MYCBP2, ERICH1, SLC15A3, DYRK1B, LIMS2, CRYBA4, SMIM7, LOC57399, GPR3, RFPL3, HMCES, BRCA2, PRKAA1, BEND5, YIF1B, NOL6, AZGP1P1, CYTH3, CPLX2, ALG8, CEACAM21, PTPN1,
SLC19A1, FTCD, PFKFB4, CFAP410, RGS12, DMTN, HAMP, PLIN3, RAB26, CWH43, RAD54L2, CUX1, RHD, CTNS, RFPL3S, TEX13A, SEMA6C, MRC2, SMARCD1, MEA1, TRIM17, TAOK2, PSG9, PDCD2, TMEM165,
TUBB6, SMPD1, HLA-DOA, RBPJL, RAPGEF1, ZNF136, OR12D3, CACNG5, RABL6, TCF15, ARHGDIB, MR1, TNFSF4, SLC19A4P, SFT2D2, PARP11, PDE3A, RPP14, MORC2, GABRA4, PTGIR, CIC, HACL2, SLC5A2, TRIM10,
HTR1E, NDUFA9, H4C8, HNF1A, CCR6, HOXD9, THSD4, SLC25A4, ITPKB, TMEM123, LRCH3, NR2E1, SIM1, PGCKA1, PRRG3, RCE1, ATP2B4, RUFY2, GPR32, NRP2, LMF1, PHLDB1, SP4, FUT3, CASR
